# LJP009 HT29 24H-dasatinib-0.37

Organism: Homo sapiens
Source: Enrichr library LINCS L1000 Chem Pert
Set type: genes differentially expressed after treatment with a drug or compound
Resource: https://clue.io/

Up-regulated or higher (64):
AGT, AKR1B10, ALDH1A1, ANK3, AZGP1, CDH1, CES1, CNN1, CTTN, DMD, EDNRB, EPB41L3, ERBB2, ERBB3, FBLN5, FCGBP, FILIP1L, FOXO4, GDPD5, GNG11, GPR137B, INAVA, LEFTY1, LGR5, LPP,
MACF1, MAGEA3, MAP7, MARCKS, MCF2L, MINDY1, NAV2, NDRG2, NEBL, NLGN4X, P4HA2, PDGFD, PDZK1IP1, PIK3C3, PLEKHB1, PON2, PPFIBP2, PPP1R12B, PRAME, PRUNE2, RARRES1, RCN1, ROBO1, RPL31, SORBS1,
SOX4, STK10, SWAP70, TACSTD2, TBC1D9, TBL1X, TCEAL4, TCN1, TMEM255A, TMEM47, TNFSF10, TRIM44, TUBA1A, WFDC2

Down-regulated or lower (44):
CA2, SAP30, KRT17, RGS4, ALDH1A3, CCNE2, TFRC, S100A9, SLC5A3, COL15A1, EFEMP1, RFC3, CHEK1, WSB1, GPX7, HBD, ITGBL1, CDC42, POLE2, FABP5, ATG3, FOSL1, PAM16, PLBD1, BAG2,
FKBP11, STC2, ODC1, LOXL2, BCAT1, KIT, SLC31A2, CDKN2A, ISOC1, UQCRFS1, SHC1, PLEC, ATAD2, OLFML2B, ANXA3, TGFB1, CTNNAL1, DNAJA3, HBB
